Set: CRCGN009_HEPG2_24H:H24
Species: Homo sapiens
Database: Harmonizome dataset Carcinogenome Chemical Perturbation Carcinogenicity Signatures
Description: tegafur 0.65 um perturbation at 24 h in HEPG2 (Carcinogenome)
Set type: small molecule perturbation
Association: gene-small molecule perturbation associations by differential expression of gene following small molecule perturbation
Measurement: gene expression by L1000 assay

Increased expression (1000):
HERC6 FCHO1 INPP4B MAMLD1 LCN2 TICAM1 CBR1 LOXL1 P4HTM OXCT1 CCDC85B BTK SLC25A13 CDK6 RPL39L TATDN2 ST3GAL5 SATB1 BACE2 ADRB2 CBR3 STK10 HLA-DMA EDN1 ASCC3
KIT HDGFL3 PIH1D1 CARMIL1 SNAP25 PLSCR1 DUSP4 INSIG1 CDPF1 PIK3R3 KIF5C STXBP1 MAP7 STXBP2 STAP2 NFKB2 CYTH1 IGFBP3 ETS1 NR1H2 MELK CAPN1 TXNL4B PARP1 ZBTB35
RRAGA SMARCD2 ATP2A3 RELB POLG2 NLGN4Y GLI2 BDH1 MAST2 KIFBP IDE CDC45 NUDT9 MYLK TPD52L2 MYBL2 RBM15B LIMD2 NANOS3 CDKN2A DFFB PDIA5 TSC22D4 CHEK2 ACE2
GCM1 SCRN1 ITM2A IL13 PNKP SLC26A4 GSTZ1 SLC15A2 STX1A SLC2A10 CD37 TSHR IL12A S100A5 DDX10 FBXL7 TG AOX1 SMARCA2 COL4A1 MLC1 GPR132 RAB11FIP2 CFLAR NMBR
PPARD WAS APOL1 BUD23 AGTR1 CCND2 MSRA POU2F2 IL6 APOBEC3C RASSF9 CRTAM ANKRD7 OAS2 UBASH3A CETP SQOR CASP10 SLC44A4 COQ8A HTR1F KCNA3 FBLN2 KLHDC8A CSGALNACT1
TBP RGS2 SERPINB7 NLRP4 IKBKE SELPLG ARHGAP4 NPY4R2 ADCYAP1 KCNJ16 PRKCH PKN1 KRTAP5-3 PTPN6 MAP3K4 MAP3K8 PTGER2 DDX54 UAP1 ESRRG PAPPA HSD17B3 BHLHE40 KCND1 RECK
TSPYL5 NT5E BICDL1 TNFRSF1B PPIE CRK IQSEC3 IQGAP2 CP LAG3 ADAM29 HS3ST3B1 PILRB IL4R GRAMD2B CCDC9 LOC105379278 RAPGEF3 RECQL4 ADAMTS3 VEGFC ZPBP PTPRN2 USP9Y IFNG
CRYGB LGALS13 ENTPD5 DDX60 MAGIX DDX4 FAM110A PRDM1 ITGAL TESPA1 PAX8 CEND1 ASIC4 LPAR2 HCFC1 BSN GATA2 CORO1A POLR2I ATP6V0B CXCL6 CYP3A7-CYP3A51P SH3BP1 OR1A2 PLEKHA2
CBLN1 CFB PLEKHS1 WBP2 CD40LG UTY MBNL1 PRND TIMP1 INSL3 PTGS2 SAA2 GRIN2C GUCY2F ETV1 FMNL1 GABRA1 PARP12 CLEC2D PAX9 BMP8B ELMO1 PRDM5 RDH5 PLPP3
TGFB3 PAF1 ADGRF1 PRR16 RHOBTB3 TBK1 GPR45 FOXE1 PCYOX1 APOL3 IGF1 S1PR4 MEPCE CABYR ENOSF1 CYTIP DRC11 BNC1 IRF2 VSTM4 TNFRSF4 RBM14-RBM4 SMG9 IL22 ICOS
RHBDF2 TNFRSF11B IRAK3 GSTK1 ZFY COLEC10 PDK4 FKBP6 KCNC1 CYP3A4 GABRA6 GRIK3 TSPAN5 STEAP4 MCM3 SH3TC2 AEN TNFAIP2 PSG5 TCEANC2 APOM CD180 PRSS12 ADRM1 GNA14
VAV3 CGGBP1 BEX4 LIPG SKIC2 LOC122526780 ADA2 PSD4 YBX2 UBA7 BCL2L14 CXCR6 GFAP EMC10 DAZL MAP7D3 LTF KRT86 ICAM1 SEMA6B CLTA DUSP5 NFE2 ZNF37A PML
PCDHGA10 SLC25A31 SYCP1 OR7E24 TRH CSRNP3 INF2 NLRP1 YIF1B RARRES1 QTRT1 KRT23 UGT2B28 CYP2F1 DDX43 ARRB2 SLC12A5 DIPK1A CORO7-PAM16 PDZRN4 LCOR KCNG2 IKBKB IL5 ALLC
TRAPPC6A SLC9A5 CHODL RIGI GNE HPD CYBA GALR2 ABCA1 INSL4 CNNM3 ZNF556 ALG8 CLEC4E MSMB TRAT1 LOC107985101 TIMP4 NT5M CFHR5 MT1G PSG6 PPP6R1 EYA3 OASL
USF2 STON1-GTF2A1L DOC2B SPATA31A3 CCDC82 WNT5B BORCS6 TK1 RBMXL2 CD7 GMIP NCKIPSD CAMKK2 CPLX2 KIF24 WDR62 INPP4A CENPX PPEF2 ALDH8A1 GNB3 KRT12 LCAT CEMIP2 GPX2
VAV1 SFRP1 GABBR2 LDHAL6B ABAT GPR135 IFIH1 PDE4B GML ECHDC1 EBF2 IL10 MUC5AC MBL2 CLDN1 TNFRSF8 C2CD5 SNRPA NDST3 PDE2A IKZF2 FOLR3 WDHD1 PIM2 COL15A1
EHD3 SPATA31C1 NEUROG3 SPATA17 AMIGO2 APOF TRIP13 JAK3 PIWIL1 KIFC3 ITGAX IL4 RSAD2 PLAAT4 TSBP1 OGFRL1 NDUFAF5 FCN2 NASP IDO1 ASPA ZNF613 RNPEPL1 HR POU3F1
DUSP9 OR1D4 TRPM3 RPP38 SLC12A6 TMEM156 TGFBR1 AIPL1 OR2J3 IL1B ZMYM3 UNC5C ZNF667 ADAM21 ZCWPW1 CSPG4 RBPMS EEF1AKMT4-ECE2 ELAVL2 FASLG MIS18A IL24 GGA3 FNDC8 IQCC
IFNA5 GPSM3 PACS1 LIPE ACSM2A TUT1 GNG13 ZDHHC14 PRKAG2 CEP15 SLC25A2 LYRM1 DCAF7 IRS1 CYP2E1 TRIM6-TRIM34 CRISP2 ITGA1 H2BC11 GFRA2 STC1 CAAP1 CFAP73 ATP5IF1 NUP133
XPC CEACAM1 LMO4 MEOX1 ETV6 CD28 OR3A3 MOK CCL7 SOCS1 CPLANE1 DRAP1 KCNH2 GK2 CXCL11 ZNF80 ARID4B ADCY10 GAPDHS IFNW1 MYBBP1A GRIP2 UPK1B ETV2 MGAM
CCL8 ADAM20 TM7SF3 MAGEC1 ACVR2B DMTF1 OR10H2 FAM153A MYT1L CUX2 COL14A1 ABI3BP PPP4R4 PDHA2 SLC34A1 TENT5C WDR25 NIPBL TNFAIP6 LIM2 SMC4 PRODH2 ABCB6 CDH20 DPF3
LEP FGF20 EPPIN MT1F KAT6B BMP15 ENPP1 GCNT1 IL1R1 CLCN1 NEUROD1 CYP1A2 TSHZ2 IKZF1 FHL5 NIPSNAP3B RERGL ST8SIA3 KYNU EPHB6 MED23 LGALS3BP LILRB5 PDE4A RUVBL2
MAPKAPK5 RYR3 AKR1C4 SYN2 RIC8B IL15 CFAP43 FOS FGF5 TNIP1 CD72 PRKAR1B CAMK4 DKK4 EPHA4 IFNA1 PHF8 PGK2 DKK1 KEL ZNF214 TANC2 GABRG3 GFM1 TNFSF8
GALNT14 OR3A2 PSMC4 CDKL3 KNL1 PDE5A TAB2 DNM2 FABP2 GPR75 EFNA2 JAK2 HLA-F TTLL7 C2CD2 AGAP2 SOX30 USP20 RTP4 ANKRD34C SLC6A12 PFKL SOD2 CCL1 PTK2B
SHH KISS1 CCR5 HCLS1 PTAFR FRAS1 LTK FBN1 TMLHE ACSS3 VGLL3 BCAR3 KCNAB1 MROH7 KRT34 CCL16 C4A OR7A10 TRAPPC14 SERHL2 GLYAT PDE1B MTM1 TRIM58 RBM42
RAVER2 SPATA6L TBL1Y OR7A17 ZNF157 ACOXL ODF1 DDX3Y KCNV2 MAGEA9B DZIP1 NYX KHDC1L ABCD2 HTR1B NFE2L2 PDXK ABCB9 CHAF1B ANP32D BHMT ZNF589 PRR5L MMAB UBQLN3
SPO11 UGT2A1 CNTN6 FBL SERPINA6 HNRNPUL2 PITPNM3 CCDC15 PDE6B RAP1GAP DGKE SRY RAPGEF1 PDZD7 APBA1 MAB21L1 ACTG2 OSBPL3 CEP152 PWP2 HPCAL4 CADPS2 AMBP CRHBP GSTM2
PDE6H RGN ACR KDM5D PSTPIP1 SH2D1A MLLT3 CREM PPP1R3D RRBP1 CDH9 SLC35C1 ARPIN-AP3S2 RASSF8 PIP5K1B ETV7 SNAPC1 PLK3 OXSR1 A4GALT ACKR1 IL13RA1 KDM5A RASIP1 EIF1AY
UCN QPRT IL23A PRKCE MICB MXRA5 OCM2 PREX2 KCNJ6 SLC6A20 NPY5R CCND1 LY75-CD302 DACT1 KRTAP2-3 MAGEB3 HLA-DRB4 CD38 POU3F4 CABIN1 NFAT5 IL1A MAF RELN GLUL
SPATA7 CHERP CTSO TRANK1 TEX12 VRTN BBS4 GRM1 CRH SIGLEC8 PROM1 GCNT4 RTEL1 SLC13A4 MAGEA8 ADGRG3 HTR6 TFF2 FSHR AKAP4 NRXN2 PIK3CG EHHADH DMRT1 MON1B
COL4A4 SEC14L1 TPO ATP13A3 NSD3 WNT7A MMP27 ZNF225 MS4A5 KDM4D DDX51 A4GNT ATP8B4 MPIG6B CCNO ZIM2 ATXN3L SLC25A30 RPH3A TAF1A EDC4 SERPINA10 PDGFA KCNA10 FUT2
STAT5A DIRAS2 CORO2B TNFAIP8 TOB2 HAUS7 SAA4 FBLN5 SECTM1 THYN1 BICD1 RNF216 P2RY10 MYOZ3 IL36A SKI STUB1 CNTN5 SPOUT1 MGAT4C MAGEC3 PHYHIP NOTCH4 IFIT2 OR2W1
GPT MCTP2 HTR2B PHF7 RNF17 CTAGE1 KRT36 AFM PTCD2 TNP1 IFNB1 TRPV5 GPR15 SLC17A3 KDM7A TTLL3 SMCP NR1D1 SH2D2A ATF7 SLC11A2 ARHGDIA CPT1B CATSPERZ SHCBP1L
PLIN1 LRRN3 HLF TAS2R16 SAMD9 RAB43 P2RX5 SPHK1 WASF3 MROH9 FASN PSMC5 LIME1 GABRA5 GPR171 SIPA1L1 XRCC3 CCL19 ANO2 ACBD4 SLC6A2 NCF1 ZNF75D ADH1C UGT1A10
OR1G1 PRM2 DIAPH3 SNX16 DNASE1L2 GRIA1 CNOT4 LSP1 EPHA3 PRAMEF13 FCAR PPP1R3A PARD6A GLI1 GTF2A1 NTSR2 LECT2 TDRD1 GP5 CDKN2C LAMA5 NUDC SLC10A1 CCDC177 KLHL21
YAF2 DYNC2LI1 CRISP3 FAM117A PARP11 SH3GL2 PDE6A TCP11 MYG1 KLF9 TM4SF5 INO80D CPB1 A1CF POU3F2 SASH3 ATXN2L TNFSF10 MAP4K1 IL2RG PIK3R4 AUH SETX PAH SLC25A22
LAX1 HID1 STYK1 MYO1F LCP2 ADAMTS20 ELOA2 ALK B3GAT1 SLC6A1 RFNG ADD2 TAF5 IFNA16 UNC13A SLCO1A2 PREB MED15 GTF2E2 UROD SCG5 MCF2 SEZ6L CDY1 NLK
F13B NLRP3 PPAN-P2RY11 SLC2A6 RASL10A KCNE1 ADIPOR2 CDON LRRTM2 GABRB3 HNRNPA2B1 TNMD COL16A1 ZNF835 PLCH2 PURG VPS37B CMKLR1 CBFA2T3 MRPS17 CABP1 TRPA1 TRIM11 DOT1L TNIP3
NCK2 LATS1 TCIM GLRA3 CTSL CEP83 SPMAP2 GNA15 FGF7 LRCH1 ABCB11 TFR2 PLA2G5 UCP2 MNMIP1 OAS3 SLC13A3 CDT1 USP2 RUNX2 TSC22D1 GNA12 LILRB2 MORC3 GPR85
FLT3LG DENND4A DGKG RND1 BHMT2 FUT6 ADARB1 INA PAPOLB INPP5J ATP2B3 KERA DNMT3A IGFBP7 RBM38 NALF2 MAGEB4 TRPC4 KLRC1 PDE7B SPDEF SPICE1 TFF1 FGF13 TIGD6

Decreased expression (886):
NGRN, TLCD3A, UBE3C, ZNF586, CDC25B, FAIM, ABL1, LOC124907782, FASTKD5, DHRS7, SLC35F2, HERPUD1, PKIG, MAPK13, TERT, ANKRD10, CCNB1, FBXL12, ZMIZ1, DERA, FIS1, RAI14, HMG20B, ZW10, FGFR4,
PRPF4, CRTAP, IGF2BP2, PTK7, CTNND1, HEATR1, DPH2, YTHDF1, RPS5, PLEKHJ1, ALDOC, MAD2L1BP, DUSP14, TM9SF3, PIEZO2, THAP11, NCAPD2, PRKCD, TRIM13, USP6NL, TM9SF2, UBQLN2, AKAP8, TBC1D10C, HAT1,
APH1A, NFKBIE, RAB9A, NPC1, ATP9A, GLO1, PPP2R5E, CEBPG, NVL, MKNK1, P4HA2, TMEM39A, NOL3, CARS2, EML3, MAPRE1, BIRC2, CERK, GTPBP8, TMEM164, PLS3, BAG3, COLEC12, ERCC3, TEX10,
TBX2, ATP6V1D, ERH, COMMD9, KCTD15, SHOC2, ARHGAP17, RAB38, ADO, NENF, ZNF106, MRPS10, FAM168B, BPHL, S100A10, UQCC1, TP53BP1, TOMM22, FLOT1, MYNN, TLK2, HCFC1R1, TACC2, OLA1, UGGT2,
CORO1C, ZNF7, PTPRE, SPRING1, RPP40, TMEM9B, NAGA, TRAPPC2, COX7A2L, APIP, SFTPD, PTPRK, OSGEP, CTTN, NLRX1, GET1, SLC39A1, KIAA0232, DYNC1LI1, PEX11B, CDC42, HAPSTR1, ADGRA3, DENND2D, FBXW11,
REEP5, MRPL57, ZNF134, PHKA1, GPC4, CEP70, DEGS1, ZDHHC7, EMP2, RABEPK, RAB20, RPL10A, TUBB2B, SFTPC, JOSD1, ADORA2B, PDLIM1, RHBDF1, RPRD2, RTL8C, BCL2L13, CDYL, CAPRIN1, FDX1, NUP85,
MED9, PSMD10, DOLPP1, NFRKB, GABARAPL2, SIAH1, TUBB6, MFAP2, CNPY3, ADSL, NECAP1, ZC3H7A, SPATA2L, TAF11, TJP1, ID1, AGPS, MAP4K4, TMX2, STT3A, SLC18A2, FERRY3, PRELID3A, ANKRD49, LAPTM4A,
TARBP1, CHD1L, PEG10, PEX26, POLR3F, IKZF5, PSMA6, PCCB, YIPF6, EEF1B2, NDRG4, PCDHB11, VPS8, MRPS18A, FARP2, ZDHHC6, COCH, GMFB, CDK5R1, PSME3IP1, GAB2, PHLDA2, IGSF3, GADD45B, FAM131A,
ITGA10, FIG4, CDK5RAP1, PARVB, PPWD1, SULT1B1, OPLAH, CLPP, YBX3, RRP12, SOX11, FAM50A, SLC7A11, MED17, HTRA1, NAT10, PMM2, GARRE1, LOC124905557, NELL1, NUDT15, USP7, GTF2B, BYSL, SLC25A32,
JPT1, POLR3C, SHB, UBE4A, HTD2, TUFM, MMP24-AS1-EDEM2, SHARPIN, DCTN4, SNX11, LRRC8E, RPL36A, KDM1A, PRKRA, CHORDC1, VEGFA, PLOD1, ATP11A, TMEM87A, UBIAD1, TIMM8B, FOXJ2, RNF167, CEBPD, ID2,
BMP2, EIF2S3, SMIM10L1, MAPKAPK3, RPL19, PAM16, SCGB1A1, DSTN, DHX29, KLF10, EEF2, MOSPD1, ABCB7, SHROOM2, KRT76, HADHB, RPL21, EPPK1, ZNF587B, ENAH, EXD2, EXT2, VPS28, RPL13A, ASDURF,
STEAP3, FOXK2, LRPAP1, SMG8, FSHB, SNRPC, FEM1C, POLR2B, FKBP10, GFOD1, ACTR10, SRFBP1, TEAD4, NXF2B, EXOC5, FBXO28, SERF1A, CRABP1, ARF6, PNPLA4, EYA4, CARS1, PPFIA2, RWDD3, CHEK1,
AGER, RNF130, RPS4X, PRRG4, SNCAIP, SLC30A9, POLR2G, URB2, DNAJA2, MRPL49, CD9, GALNT1, OVGP1, MAPK1, BABAM2, GFUS, OLFML2A, CHURC1-FNTB, AP1S1, FAM174B, GATB, ATP1A4, SEPHS1, ACOX2, TMEM33,
ACLY, SYNRG, GTPBP4, SPRR2B, ZNF304, P3H4, CIAPIN1, TDG, MTCH1, ZBED5, TTC17, RPL18, TBC1D22A, LCMT1, HIKESHI, MUS81, VPS52, VPS11, NOL9, TPT1, IRGQ, SPG21, SSR1, LY6D, ACTR5,
NOP14, SLC39A2, ARHGAP32, TRIOBP, BARD1, PPP1R26, MTX2, ZBED4, SNRNP35, DEXI, RPS13, ZNF324, GRB10, KIF2A, TNFRSF12A, GTPBP2, APOO, DDAH2, PFDN1, ANGPTL7, STAT5B, TOR1AIP2, MRS2, GAA, NNT,
NXN, CASK, LTBR, CERS2, SPECC1L, H2AZ2, FAN1, SPRY2, TOP6BL, SNX4, SLC36A1, SNRNP27, GPR137B, ZFTA, DHX15, CCL3L3, LINC02762, RAB17, RIPK1, ZNF606, NKAPD1, SLC37A4, LMAN2L, ZNF668, PAK1IP1,
CNIH4, ZNF587, IL7R, UBTD1, LAD1, LPCAT1, STEAP1B, LYPLA1-TCEA1, CDS2, TMED1, CCNB1IP1, MRC1, FZD1, PRSS8, MAP3K6, RPLP0, POGLUT2, STK16, RPS2, RPS17, LDHD, KIFAP3, PI4KB, INTS12, ZNF16,
ZPR1, IER3, ARMH3, TMEM38B, MAGEF1, RDH14, SHTN1, RPL12, APPL2, MEF2C, GTF3C4, FASTKD1, RNF126, ZNF263, RPAIN, RPL23A, MICU2, ANOS1, SECISBP2, MGAT4B, GATAD2A, RTRAF, ABR, HCCS, ARL4C,
CYP19A1, TNFRSF11A, HOXB5, IFT25, LITAF, AMDHD2, ASB7, MED20, TTLL1, CNN3, ZNRD2, ACTL8, PROS1, CYB5A, COG2, RPL9, CSF1R, PSMD7, CTSZ, PDHX, ORC4, TMSB4X, BABAM1, FAM53C, ITFG1,
SESN1, MAIP1, COPG1, IQCB1, RPS12, BFAR, ARPP19, MTPAP, SAMM50, KCNK10, ATF3, ABCC10, ATP6V1F, CTSH, TYW2, RPL41, RNF208, HAX1, TMED2, UTP6, NELFE, ISCA1, UBC, LPAR3, TRNAU1AP,
DCP2, GRSF1, RBBP9, PUDP, UBE2M, MAGT1, MINDY1, ZNF761, FUT1, RPS18, SLC25A16, PDSS1, HDHD5, RPL7A, CCSER2, STX18, TUG1, UBAC1, TNNI2, ENO2, PITX2, GULP1, MCOLN1, CYP4B1, DGCR8,
ALX1, TIMM23, HOXA5, ATP5PB, ATP5F1C, MTERF3, BMPR1A, WDR37, HAUS2, LRP5, EFNB1, LYRM4, VAMP8, NDRG1, ZCCHC8, ABCC8, SLC27A3, SLIT2, BRD3, ZNF8, ZNF35, FLNB, TAOK3, TSTD2, CYCS,
ZFYVE26, BCL9, ATP5MG, ATF4, LAGE3, RPS15A, ZNF211, GET3, TARS1, CAMLG, OSBPL9, ASPN, P2RY2, CDC16, RPS9, POGK, DGKH, PMPCA, NIP7, TMPRSS11D, RPS10, PSPH, CYFIP1, ZNF544, CD52,
PLCB3, RBKS, GATC, COPS8, MTA1, HGH1, MCTS1, ATP1B3, TTF1, KLK12, DR1, BRAF, NCOA4, PLEKHA5, RBBP4, SUPT7L, ID3, HSDL2, CD151, RCE1, DMBT1, ZNF548, NFKBIL1, ZNF419, LSR,
VAMP7, MRPS22, PPP4R1, RPL32, DHX8, JRK, PPP2R3A, TMEM186, DDIT4, MRPL48, COL21A1, VBP1, ZSCAN16, EIF3J, NMRK2, TRIP4, FAT1, CCDC51, RPL7, ROGDI, FADD, TNKS2, ARHGAP5, USP3, PPBP,
RAD17, IER2, FANCF, GTF2H1, COL8A2, PPM1B, PRMT3, AVPI1, VPS26A, MOCS3, CCL22, POLDIP2, USP9X, NLGN1, EEF1A1, KANSL2, FBXO3, DDX52, BICD2, STK38, MAPK12, HNRNPH2, RPL35, KRT1, MAPKAP1,
RPS24, FOXJ3, TAF5L, ASAP3, QTMAN, DNAJB2, RRAGC, MRPL9, IPPK, REEP1, CCDC85C, DUSP3, EDEM1, RTF1, TFB2M, POLR3B, MXI1, ADGRG6, POLR3K, PCDH12, ATPAF2, RPS3A, ABCA3, ZSCAN26, EGFL8,
NUBP2, BAD, AIM2, POLR2H, EIF3L, PMM1, DUSP8, HABP4, PARN, SATB2, AHNAK2, PDLIM2, SERPINH1, TRIM27, METTL8, PFDN2, SFXN3, HAAO, MTMR2, MAPK14, URM1, PEX10, PPP1R14D, RIC8A, NDUFAF4,
PSMD2, RPS29, COQ7, CA2, EZH2, CELF1, ANO10, KCNS3, EXT1, HADHA, VAT1, THRAP3, NCK1, RPL27, KANK3, SLC25A14, TSPOAP1, SMAD6, GTF3C3, CTNNA1, RAB6B, CLOCK, CDK1, MRPL23, KRT9,
UQCR11, FOXF1, PARP4, TTC1, ANKRD40, TSG101, RANBP6, PSMA1, AGTPBP1, API5, SUCLG1, MVB12B, TMEM41B, RGS3, LIN7C, OGFOD1, MICALL1, SPATA2, CENPE, MARF1, ZNF787, SUCO, SUPV3L1, SCNN1B, ABI2,
RPS23, TIMM44, RPLP2, KIF5B, UBE2A, KDM3A, CUL7, MRPL16, SP2, GMFG, METTL22, RETREG1, DOK4, RTL8A, PRP4K, MEAF6, ECHDC3, CHCHD7, NDUFS4, DBNDD2, IVL, RBMX2, MEX3D, DAPK3, NONO,
SSH3, MED28, NPLOC4, NRBF2, NFIL3, COMMD1, TPX2, BRCC3, RNF4, UBL5, AP3S1, LRRC42, TTC19, GOLGA1, ZNF410, CSNK1A1, GLRX3, DNAL4, RNFT1-DT, RPL30, ATG14, HGSNAT, PHF2, POGLUT1, GNG10,
SRRD, ABCA2, RPL3, TNS3, EIF1, NOP53, HOXB13, RETN, SLC61A1, WSB1, RHOT1, CKAP2, SRP14, KMT5B, BTAF1, NDUFA7, KIF13A, AQP3, CACNG1, BNIP1, PSIP1, GUF1, SHISAL1, YTHDF2, ACAN,
CHCHD3, ASPM, SMN2, NQO2, NDUFA6, GPSM2, SLC31A1, RPLP1, CUL5, TNFAIP8L2-SCNM1, ALG9, NDUFS3, ABHD10, SERINC5, MNDA, NAE1, ISOC2, RAPGEFL1, JTB, PANX1, PGK1, ZRSR2, NFYA, EOLA1, CRYZL1,
SPSB1, TRIM2, AHR, PMAIP1, TDRD7, UBE2Q1, TUBGCP3, SLC39A7, RPL37, THOC6, PIGC, HDDC2, MRPS31, EIF3E, RPL6, TEFM, DDX47, YRDC, ALOX5AP, RABL3, CMC4, EI24, OSBPL11, INTS3, NDST4,
GCC1, ALG12, PRUNE2, NACC2, HPS4, POLE3, POMGNT1, ESRP2, MREG, VPS45, FLRT3
